Organism: Homo sapiens
Source: Enrichr library LINCS L1000 Chem Pert
Set type: genes differentially expressed after treatment with a drug or compound
Resource: https://clue.io/

Up-regulated or higher (73):
ABCB6, ACD, ALDOC, AOX1, ATP2A3, BCL7C, BRD3OS, BTF3P11, CCHCR1, CDK7, COPS7B, COPS8, COPZ1, DECR2, DEFB1, DPT, FSD1, GBE1, GRB7, H2BC8, HAVCR1, IFNAR1, IGHM, IGHMBP2, IL22RA1,
IL6ST, ITGB1BP1, ITSN2, KATNA1, KIF22, LGALS8, LGR4, LMX1B, LSM14A, LY75, MAP7D3, MARS1, MEAK7, MOCS2, MPZL1, NCKAP1, NPEPL1, NPM1, NPM3, NPRL3, NRF1, NRIP3, OGT, OPTN, PKLR,
PMS2P1, PPFIBP2, PPIA, PPP1R14B, PRR16, REEP4, RIPK4, RPA1, RREB1, SOX11, SYT11, TAFAZZIN, TAPBPL, TJAP1, TM4SF1, VEGFA, WNT6, WNT7A, WSB1, WSB2, YME1L1, ZKSCAN4, ZNF10

Down-regulated or lower (45):
- ABCA5 (ATP binding cassette subfamily A member 5)
- ACSBG1 (acyl-CoA synthetase bubblegum family member 1)
- AK2 (adenylate kinase 2)
- AKR1C1 (aldo-keto reductase family 1 member C1)
- ALX3 (ALX homeobox 3)
- AP1M2 (adaptor related protein complex 1 subunit mu 2)
- ARFIP1 (ARF interacting protein 1)
- ARHGAP26 (Rho GTPase activating protein 26)
- ARHGAP35 (Rho GTPase activating protein 35)
- ARID1A (AT-rich interaction domain 1A)
- ASGR2 (asialoglycoprotein receptor 2)
- ASS1 (argininosuccinate synthase 1)
- ATF4 (activating transcription factor 4)
- ATP5PO (ATP synthase peripheral stalk subunit OSCP)
- ATXN7L1 (ataxin 7 like 1)
- B3GALT2 (beta-1,3-galactosyltransferase 2)
- BABAM2 (BRISC and BRCA1 A complex member 2)
- BCL7A (BAF chromatin remodeling complex subunit BCL7A)
- BCLAF1 (BCL2 associated transcription factor 1)
- CCL18 (C-C motif chemokine ligand 18)
- CELSR3 (cadherin EGF LAG seven-pass G-type receptor 3)
- CHAT (choline O-acetyltransferase)
- CLDN7 (claudin 7)
- CLN5 (CLN5 lysosomal BMP synthase)
- CYP20A1 (cytochrome P450 family 20 subfamily A member 1)
- DIMT1 (DIM1 rRNA methyltransferase and ribosome maturation factor)
- EDEM2 (ER degradation enhancing alpha-mannosidase like protein 2)
- ELOVL5 (ELOVL fatty acid elongase 5)
- EPHA7 (EPH receptor A7)
- EXT2 (exostosin glycosyltransferase 2)
- G6PC2 (glucose-6-phosphatase catalytic subunit 2)
- GNB5 (G protein subunit beta 5)
- GNPDA1 (glucosamine-6-phosphate deaminase 1)
- GOLGB1 (golgin B1)
- GSTZ1 (glutathione S-transferase zeta 1)
- HFE (homeostatic iron regulator)
- HMGN2 (high mobility group nucleosomal binding domain 2)
- HSD17B12 (hydroxysteroid 17-beta dehydrogenase 12)
- IFNA2 (interferon alpha 2)
- NXT1 (nuclear transport factor 2 like export factor 1)
- PRKAR1B (protein kinase cAMP-dependent type I regulatory subunit beta)
- ZNF821 (zinc finger protein 821)
- ZNF862 (zinc finger protein 862)
- ZSCAN2 (zinc finger and SCAN domain containing 2)
- ZSCAN5A (zinc finger and SCAN domain containing 5A)

Gene set: CPC001 HCC515 24H-nemonapride-10.0
